Organism: Homo sapiens
Source: Harmonizome dataset Tahoe Therapeutics Tahoe 100M Perturbation Atlas
Set type: drug perturbation
Association: gene-drug perturbation associations by differential expression of gene following drug perturbation
Measurement: gene expression by RNA-seq

Increased expression (100):
PDE4D, PDE10A, DST, PM20D1, PITPNC1, MAML3, SMOC1, PTPRM, MDM2, PSD3, HERC4, CTIF, SMAD2, INTS6, SMYD3, PDE3A, HDAC4, PRKN, ZSWIM6, NALF1, SLC2A13, VCL, FMNL2, NT5C2, RAD51B,
SRGAP1, P3H2, KYNU, SPOCK1, PRELID2, CTBP2, MYH9, IMMP2L, ADARB2, HSP90AA1, TPT1, CD55, COL8A1, NCOR2, DOCK5, MAP7, ATP2B1, KIAA0825, AEBP2, DYNC1H1, COL5A2, CSGALNACT1, EXT1, ANTXR1, SEPTIN9,
AGTPBP1, CUX1, EXOC4, PLCB1, BMP6, CREB3L2, NHS, PDLIM5, FLNA, ARB2A, DNAH14, AGAP1, FOXK1, DENND1A, XYLT1, GOLGA3, GPHN, ZNF644, OGDH, DNER, ATXN7, CADM2, COL4A5, RPH3AL, LSAMP,
HNRNPA2B1, PBX1, AUTS2, CHST15, TRAPPC9, RABGAP1L, EIF4G3, SH3KBP1, ITPK1, CREB5, EPC2, FUS, PRKAA2, GMDS, SND1, PRSS23, PLEC, TTC28, TMSB10, RASAL2, FLRT2, ATP1B3, PRKCA, SPTAN1, VTI1A

Decreased expression (100):
- FN1 (fibronectin 1)
- NAMPT (nicotinamide phosphoribosyltransferase)
- GAPDH (glyceraldehyde-3-phosphate dehydrogenase)
- CXCL8 (C-X-C motif chemokine ligand 8)
- HSP90B1 (heat shock protein 90 beta family member 1)
- HSPA5 (heat shock protein family A (Hsp70) member 5)
- SEMA3A (semaphorin 3A)
- IGFBP3 (insulin like growth factor binding protein 3)
- MYOF (myoferlin)
- TFPI2 (tissue factor pathway inhibitor 2)
- PTPN12 (protein tyrosine phosphatase non-receptor type 12)
- TGFBI (transforming growth factor beta induced)
- FTH1 (ferritin heavy chain 1)
- ERO1A (endoplasmic reticulum oxidoreductase 1 alpha)
- TMX4 (thioredoxin related transmembrane protein 4)
- VIM (vimentin)
- FNDC3B (fibronectin type III domain containing 3B)
- SLC2A3 (solute carrier family 2 member 3)
- TXNRD1 (thioredoxin reductase 1)
- PGK1 (phosphoglycerate kinase 1)
- LDHA (lactate dehydrogenase A)
- SERPINB2 (serpin family B member 2)
- NRCAM (neuronal cell adhesion molecule)
- ERRFI1 (ERBB receptor feedback inhibitor 1)
- ASPH (aspartate beta-hydroxylase)
- MCL1 (MCL1 apoptosis regulator, BCL2 family member)
- RTN4 (reticulon 4)
- NDRG1 (N-myc downstream regulated 1)
- FTL (ferritin light chain)
- STC1 (stanniocalcin 1)
- MFF (mitochondrial fission factor)
- LAMB1 (laminin subunit beta 1)
- RBPJ (recombination signal binding protein for immunoglobulin kappa J region)
- SPAG9 (sperm associated antigen 9)
- ELL2 (elongation factor for RNA polymerase II 2)
- SLC39A8 (solute carrier family 39 member 8)
- EIF1 (eukaryotic translation initiation factor 1)
- PDGFA (platelet derived growth factor subunit A)
- HSPD1 (heat shock protein family D (Hsp60) member 1)
- ZNF292 (zinc finger protein 292)
- SCD (stearoyl-CoA desaturase)
- PTMA (prothymosin alpha)
- PTGR1 (prostaglandin reductase 1)
- B2M (beta-2-microglobulin)
- P4HA1 (prolyl 4-hydroxylase subunit alpha 1)
- KTN1 (kinectin 1)
- RASSF8 (Ras association domain family member 8)
- FAM13A (family with sequence similarity 13 member A)
- SERPINE2 (serpin family E member 2)
- EFNA5 (ephrin A5)
- KMT2E (lysine methyltransferase 2E (inactive))
- PJA2 (praja ring finger ubiquitin ligase 2)
- WDR45B (WD repeat domain 45B)
- CYP1B1 (cytochrome P450 family 1 subfamily B member 1)
- PDIA3 (protein disulfide isomerase family A member 3)
- AGFG1 (ArfGAP with FG repeats 1)
- DDIT4 (DNA damage inducible transcript 4)
- TNFAIP3 (TNF alpha induced protein 3)
- CANX (calnexin)
- NEK7 (NIMA related kinase 7)
- CHD1L (chromodomain helicase DNA binding protein 1 like)
- GOLGA4 (golgin A4)
- NUP58 (nucleoporin 58)
- CD109 (CD109 molecule)
- HSP90AB1 (heat shock protein 90 alpha family class B member 1)
- MXI1 (MAX interactor 1, dimerization protein)
- IL6 (interleukin 6)
- HELZ (helicase with zinc finger)
- MAP3K2 (mitogen-activated protein kinase kinase kinase 2)
- PDIA6 (protein disulfide isomerase family A member 6)
- HILPDA (hypoxia inducible lipid droplet associated)
- CRIM1 (cysteine rich transmembrane BMP regulator 1)
- UBA6 (ubiquitin like modifier activating enzyme 6)
- GBE1 (1,4-alpha-glucan branching enzyme 1)
- EPB41L3 (erythrocyte membrane protein band 4.1 like 3)
- PHLDA1 (pleckstrin homology like domain family A member 1)
- RAI1 (retinoic acid induced 1)
- EGR1 (early growth response 1)
- S100A10 (S100 calcium binding protein A10)
- VDAC1 (voltage dependent anion channel 1)
- PYGL (glycogen phosphorylase L)
- GDA (guanine deaminase)
- AVL9 (AVL9 cell migration associated)
- MAP3K20 (mitogen-activated protein kinase kinase kinase 20)
- AKT3 (AKT serine/threonine kinase 3)
- TPR (translocated promoter region, nuclear basket protein)
- PCBP3 (poly(rC) binding protein 3)
- TPD52 (tumor protein D52)
- ADAMTS6 (ADAM metallopeptidase with thrombospondin type 1 motif 6)
- ESYT2 (extended synaptotagmin 2)
- BRWD3 (bromodomain and WD repeat domain containing 3)
- UBC (ubiquitin C)
- ANXA5 (annexin A5)
- USP3 (ubiquitin specific peptidase 3)
- ADAM9 (ADAM metallopeptidase domain 9)
- NPAS2 (neuronal PAS domain protein 2)
- CCDC88A (coiled-coil and HOOK domain protein 88A)
- GARS1 (glycyl-tRNA synthetase 1)
- ANXA2 (annexin A2)
- TOP2A (DNA topoisomerase II alpha)

Gene list: Anethole trithione_NCI-H460
Anethole trithione perturbation in NCI-H460 cell line (Tahoe Therapeutics)
